Phenothiazine-36 mg/kg in Corn Oil-Rat-Liver-5d
Rattus norvegicus, Enrichr library DrugMatrix

Set type: genes differentially expressed in rat or human cells and tissues after a compound
Resource: https://ntp.niehs.nih.gov/drugmatrix/

Up-regulated or higher (316):
Aadac, Aadat, Abat, Abca8a, Acaa1b, Acaa2, Acadl, Acadm, Acads, Acadvl, Acat1, Acox2, Acsl4, Adhfe1, Adtrp, Afg3l2, Agxt2, Aifm1, Akr1a1, Akr1d1, Aldh3a2, Aldh6a1, Alkbh3, Amacr, Amfr,
Anapc11, Anapc5, Ang, Aox1, Apcs, Apoa1, Apoc1, Arl1, Asgr1, Asgr2, Atp5f1a, Atp5f1c, Atp5f1d, Atp5mc3, Atp6v1f, Baat, Bcap31, Bckdhb, Bri3, Btf3, C1qbp, C5h1orf210, C5h1orf50, C5l1, Ccs,
Cdh1, Cdo1, Cdv3l1, Cebpa, Cela1, CES5, Cfi, Churc1, Cib1, Cideb, Clic2, Clu, Commd5, Copb2, Cops6, Copz1, Cox19, Cox7b, Cp, Cpb2, Cpn1, Cpt1a, Cr1l, Creg1, Crot,
Csad, Cstb, Ctsc, Ctsd, Cyb5a, Cycs, Cyp1a2, Cyp2a2, Cyp2c6, Cyp2e1, Cyp3a18, Cyp3a23-3a1, Ddc, Decr1, Degs1, Dhrs1, Dhtkd1, Dio1, Dmgdh, Uox, Dus1l, Ebpl, Echs1, Eef2, Ehhadh,
Emc3, Enpp2, Ephx1, Erlin1, Exosc5, F10, Fabp1, Fabp7, Fads2, Fahd1, Fahd2a, Fam162a, Farsb, Fbxo9, Fgb, Fkbp11, Fkbp1a, Fmo1, Fmo3, Gabarap, Gamt, Gc, Gcgr, Gch1, Gclm,
Gdi2, Gemin6, Glyatl2, Gmppa, Gne, Grhpr, Grpel1, Gsta2, Gstm1, Gsta3, Gucy1b2, Guk1, Gys2, Hacl1, Hadh, Hadhb, Hcfc1r1, Hddc3, Herpud1, Hibadh, Higd2a, Hnrnpk, Hoga1, Hpn, Hprt1, Hsd17b2,
Hsd3b7, Immt, Itih4, Jade1, Khk, Klkb1, Lamp1, Lamp2, Lamtor2, Lamtor4, Lcat, Lgals8, Lipc, Lrpprc, Lsr, Lyplal1, Macrod1, Manba, Manf, Masp2, Mat1a, Mbl1, Mcee, Mgst1, Mif,
Mrfap1, Mrpl16, Mrpl17, Mrpl30, Mrpl41, Mrpl43, Mrpl53, Mrps24, Mrps25, Mrps30, Mrps9, Msrb1, Mst1, Mtarc2, Ndfip1, Ndufa10l1, Ndufa5, Ndufb5, Ndufb7, Ndufb8, Ndufs2, Ninj1, Nipsnap1, Nipsnap3a, Nme2,
Nnt, Npm1, Nrep, Nupr1, Oaf, Otc, Pacc1, Pah, Park7, Pbld1, Pcbp1, Pcca, Pemt, Pfkfb1, Pgrmc1, Pigr, Plbd1, Plg, Pmpca, Pold4, Polr2i, Ppdpf, Ppm1a, Prdx1, Prdx4,
Prelid1, Prkd3, Psma2, Psma4, Psmb3, Psmb7, Psme2, Ptgr1, Pxmp2, Rab29, Rab5if, Retsat, RGD1564906, Rnd2, Rnf10, Rnls, Rpl10, Rpl18, Rpl23, Rpl32, Rpl39, Rps10, Rps11, Rrbp1, Scp2,
Sdc2, Sec11a, Sec11c, Sec23b, Selenop, Sephs2, Serp1, Serpina3m, Serpina3n, Serpina7, Serpind1, Slc10a1, Slc22a1, Slc25a10, Slc25a30, Slc27a2, Slc2a2, Slc37a4, Slc40a1, Smpdl3a, Snw1, Snx2, Sod1, Sod2, Sparc,
Spp2, Stap2, Stard10, Stbd1, Stradb, Sts, SULT1C1, Sult1e1, Taldo1, Tarbp2, Tars1, Tbca, Timm13, Timm8a1, Tmbim6, Tmem176a, Tmem183a, Tmem205, Tmem223, Tpt1, Trap1, Trappc5, Tspan12, Tst, Ugp2,
UGT1A6, Upb1, Uqcrc2, Use1, Vdac2, Vdac3, Vkorc1, Vnn1, Vps29, Vrk3, Vtn, Washc3, Xylb, Yipf1, Zfand6

Down-regulated or lower (284):
Abcb11, Acly, Acox1, Acsl1, Acta2, Acy1, Adh1c, Adipor2, Adora3, Ahcy, Akr1c14, Alad, Alas2, Alb, Ankrd13c, Anxa1, Apoa2, Apoa5, Apoe, Arap1, Asic3, Aspg, Tat, Atf3, Atp1b1,
Atp5mc2, Atp5po, Avpr1a, Azgp1, Babam2, Banf1, Bmal1, Bsg, Btg2, C17h6orf62-ps1, C18h18orf32, C1qa, C1qb, C1qc, C4bpb, C9, Ca3, Canx, Capn15, Cavin3, Cbs, Ccl6, Cd302, Cd36, Cd63,
Cd74, Cdc50a, Chst10, Clpx, Cmpk1, Comt, Cops9, Cox5a, Crat, Crem, Csrp1, Cth, Cxcl1, Cyp2c11, Cyp2c22, Cyp2f4, Cyp51, Cyp7a1, Dapk1, Dgat2, Dpys, Dstn, Dusp2, Ebp, Ece1,
Eci3, Egfr, Eif4g2, Eif5, Enc1, Ephx2, F5, Faap24, Fads1, Fasn, Fbxo7, Fbxw5, Fcna, Fetub, Flna, Fmo5, Ftcd, Fth1, G0s2, G6pc1, Gadd45a, Gbe1, Gck, Gda, Ghdc,
Gk, Glod5, Gnmt, Gnpnat1, Gstt3, Hal, Hao2, Hectd1, Helz2, Hmga2, Hmgcr, Hmgcs1, Hp, Hrg, Hsd17b6, HSD3B, Hspa5, Hspe1, Ibsp, Id2, Idi1, Ier2, Inhbe, Insig2, Isca2,
Itih3, Jun, Katnbl1, Kcna2, Kmo, Ldha, Lman1, LOC100125365, LOC120101643, LOC302085, Lrp1, Macroh2a1, Mal2, Maob, Map2k5, Marchf6, Med1, Mfsd2a, Mgat3, Mlycd, Mpnd, Mrpl28, Mrps5, Msl2, Msmo1,
Mtarc1, Mvd, Myh9, Napa, Ndufaf8, Nedd4, Nedd8, Nherf1, Nlgn2, Notch2, Npc2, Nptxr, Nr1h4, Nrbp2, Nsdhl, Oas1k, Orm1, Pabir1, Papss2, Pccb, Pck1, Pdia3, Pdia5, Pecr, Pfdn1,
Pfdn5, Pgap6, Pgk1, Pgrmc2, Phb2, Phlda3, Pkdcc, Pklr, Plaat3, Plpp3, Pmvk, Pnrc1, Pon1, Popdc2, Ppa1, Ppp1r3c, Prg2, Prlr, Prodh1, Prodh2, Psma5, Psma6, Psmb10, Psmd2, Psme1,
Pts, Pttg1ip, Pyroxd2, Rack1, Rad23b, Rai14, Rarres2, Rbm8a, Rbp1, Rcbtb2, Rcl1, RGD1561181, RGD1565157, Rnase4, Rpl10a, Rpl12, Rpl6, Rps15, Rps17, Rps20, Rps3a, Rps6, Rrp7a, RT1-Da, S100a9,
Sar1b, Sc5d, Sdhb, Selenof, Serpina3c, Serping1, Serpini2, Sert1, Sigmar1, Slc16a1, Slc22a18, Slc22a7, Slc25a20, Slc25a25, Slc38a2, Slc39a8, Slco2b1, Slpi, Smad5, Snrnp25, Sptbn1, Srd5a1, Srrm2, Srsf11, Srsf5,
Stac3, Stt3b, Sub1, Sult1a1, Sult2a1, Sumo3, Tacr1, Tbce, Tcp1, Tent2, Tfrc, Tgoln2, Tmed7, Tmed9, Tmem14c, Tmem256, Tmem97, Tnf, Tnfaip1, Tob2, Tsku, Ttc13, Tubb4b, Txn1, Ube2l6,
Uso1, Usp18, Vmp1, Vps51, Wbp1l, Xpo7, Zfhx4, Zfp36, Znrf1
